# iohexol-4643

Organism: Homo sapiens
Source: Harmonizome dataset CMAP Signatures of Differentially Expressed Genes for Small Molecules
Set type: small molecule perturbation
Association: gene-small molecule associations by differential expression of gene following small molecule perturbation
Measurement: gene expression by microarray

Increased expression (97):
- MST1 (macrophage stimulating 1)
- VCAN (versican)
- SYCP2 (synaptonemal complex protein 2)
- FAIM2 (Fas apoptotic inhibitory molecule 2)
- BEX1 (brain expressed X-linked 1)
- PDE4DIP (phosphodiesterase 4D interacting protein)
- CDC25C (cell division cycle 25C)
- VPS41 (VPS41 subunit of HOPS complex)
- TFPI (tissue factor pathway inhibitor)
- ARRB2 (arrestin beta 2)
- TAPBP (TAP binding protein)
- SPANXC (SPANX family member C)
- PAX8 (paired box 8)
- XYLB (xylulokinase)
- R3HCC1L (R3H domain and coiled-coil containing 1 like)
- CPM (carboxypeptidase M)
- PIK3CB (phosphatidylinositol-4,5-bisphosphate 3-kinase catalytic subunit beta)
- C1orf116 (chromosome 1 open reading frame 116)
- ACTG2 (actin gamma 2, smooth muscle)
- SLC17A2 (solute carrier family 17 member 2)
- ANKRD6 (ankyrin repeat domain 6)
- ARHGEF16 (Rho guanine nucleotide exchange factor 16)
- PDE4C (phosphodiesterase 4C)
- RDH11 (retinol dehydrogenase 11)
- H4C6 (H4 clustered histone 6)
- GRK2 (G protein-coupled receptor kinase 2)
- KLRG1 (killer cell lectin like receptor G1)
- SHOX2 (SHOX homeobox 2)
- DDX11 (DEAD/H-box helicase 11)
- CLTCL1 (clathrin heavy chain like 1)
- PLA2G4A (phospholipase A2 group IVA)
- SEMA7A (semaphorin 7A (JohnMiltonHagen blood group))
- NFATC1 (nuclear factor of activated T cells 1)
- RALB (RAS like proto-oncogene B)
- TRAPPC13 (trafficking protein particle complex subunit 13)
- TPP1 (tripeptidyl peptidase 1)
- RGS5 (regulator of G protein signaling 5)
- GIPR (gastric inhibitory polypeptide receptor)
- DGKA (diacylglycerol kinase alpha)
- ASTN2 (astrotactin 2)
- RPH3AL (rabphilin 3A like (without C2 domains))
- PHF20L1 (PHD finger protein 20 like 1)
- ZNF76 (zinc finger protein 76)
- HLA-DMA (major histocompatibility complex, class II, DM alpha)
- OTULINL (OTU deubiquitinase with linear linkage specificity like)
- INPP5J (inositol polyphosphate-5-phosphatase J)
- FUZ (fuzzy planar cell polarity protein)
- KCNK12 (potassium two pore domain channel subfamily K member 12)
- GMEB1 (glucocorticoid modulatory element binding protein 1)
- RARRES1 (retinoic acid receptor responder 1)
- EGR2 (early growth response 2)
- GREM1 (gremlin 1, DAN family BMP antagonist)
- ADCY6 (adenylate cyclase 6)
- ZNF589 (zinc finger protein 589)
- ZNF268 (zinc finger protein 268)
- TRAFD1 (TRAF-type zinc finger domain containing 1)
- RAB28 (RAB28, member RAS oncogene family)
- CDKAL1 (CDKAL1 threonylcarbamoyladenosine tRNA methylthiotransferase)
- BCL6 (BCL6 transcription repressor)
- TOP3A (DNA topoisomerase III alpha)
- PLCD1 (phospholipase C delta 1)
- ARNT2 (aryl hydrocarbon receptor nuclear translocator 2)
- MAPRE3 (microtubule associated protein RP/EB family member 3)
- ARHGAP33 (Rho GTPase activating protein 33)
- TNIK (TRAF2 and NCK interacting kinase)
- EML3 (EMAP like 3)
- CBL (Cbl proto-oncogene)
- DAG1 (dystroglycan 1)
- RGS6 (regulator of G protein signaling 6)
- NF2 (NF2, moesin-ezrin-radixin like (MERLIN) tumor suppressor)
- DOCK6 (dedicator of cytokinesis 6)
- PTPRU (protein tyrosine phosphatase receptor type U)
- SENP3 (SUMO specific peptidase 3)
- DST (dystonin)
- BNC1 (basonuclin zinc finger protein 1)
- AP2A2 (adaptor related protein complex 2 subunit alpha 2)
- MINDY1 (MINDY lysine 48 deubiquitinase 1)
- RC3H2 (ring finger and CCCH-type domains 2)
- FLJ11292
- CA5B (carbonic anhydrase 5B)
- ICAM1 (intercellular adhesion molecule 1)
- ZNF467 (zinc finger protein 467)
- PIK3IP1 (phosphoinositide-3-kinase interacting protein 1)
- ZHX3 (zinc fingers and homeoboxes 3)
- RPS6KB1 (ribosomal protein S6 kinase B1)
- PKLR (pyruvate kinase L/R)
- ICOSLG (inducible T cell costimulator ligand)
- BGLAP (bone gamma-carboxyglutamate protein)
- MANBA (mannosidase beta)
- LTBP4 (latent transforming growth factor beta binding protein 4)
- ADD2 (adducin 2)
- CHM (CHM Rab escort protein)
- SLC35C1 (solute carrier family 35 member C1)
- CCDC170 (coiled-coil domain containing 170)
- CCNJL (cyclin J like)
- TAGLN3 (transgelin 3)
- TCF4 (transcription factor 4)

Decreased expression (97):
ACOXL AGO4 AIM2 AKR1C4 AMH ANKRD2 APOBEC3F APOL6 BAIAP3 CASP5 CCDC106 CDH10 CELP CGA CISH COL9A3 CRYGC CSGALNACT1 CYP4F11 DDN DNAI4 EDN1 EYA3 FAM13C FBRS
FMO4 FUT1 GABARAPL3 GADD45G GPR37L1 GSTA3 H1-6 H2AC18 H2BC17 HAMP HEYL HOXA7 HOXD11 HRH2 HSPB6 IFT140 IGLL3P IL15RA IL32 IL36RN IRF2BP1 ITK KCNA5 KLF3 KMT5A
KRT31 KRTAP1-3 LBX1 LDAF1 LIMS2 LOC100129648 MAFK MRNIP MRPL41 MTSS2 MYH15 NAA80 NAALAD2 NEUROD1 NPIPB15 NT5M OLFM4 OR1G1 PBOV1 PCDHB13 PDE8B PKD1L1-AS1 PLA2G2A POLL PTTG2
RAPSN RBM12B-AS1 RFPL1S RGR RNF19A SCGB2A2 SCN1B SLC16A6 STAG3 STAG3L4 TCEAL2 TNFRSF17 TSNAXIP1 TSPAN2 USP20 WFDC2 XYLT2 ZNF10 ZNF141 ZNF208 ZNF222 ZSCAN2
